Organism: Homo sapiens
Source: Harmonizome dataset CMAP Signatures of Differentially Expressed Genes for Small Molecules
Set type: small molecule perturbation
Association: gene-small molecule associations by differential expression of gene following small molecule perturbation
Measurement: gene expression by microarray

Increased expression (100):
- SEMA4D (semaphorin 4D)
- TTC38 (tetratricopeptide repeat domain 38)
- LDLRAD4 (low density lipoprotein receptor class A domain containing 4)
- R3HCC1L (R3H domain and coiled-coil containing 1 like)
- ARL14 (ARF like GTPase 14)
- SRPX2 (sushi repeat containing protein X-linked 2)
- PMP2 (peripheral myelin protein 2)
- H2BC15 (H2B clustered histone 15)
- CDC14B (cell division cycle 14B)
- WDR33 (WD repeat domain 33)
- BRCA1 (BRCA1 DNA repair associated)
- PTEN (phosphatase and tensin homolog)
- NF2 (NF2, moesin-ezrin-radixin like (MERLIN) tumor suppressor)
- LINC00597 (long independently transcribed non-coding RNA 597)
- PLCD1 (phospholipase C delta 1)
- H3C11 (H3 clustered histone 11)
- PODNL1 (podocan like 1)
- DHODH (dihydroorotate dehydrogenase (quinone))
- ZNF197 (zinc finger protein 197)
- GUK1 (guanylate kinase 1)
- TRIM2 (tripartite motif containing 2)
- CDC42BPA (CDC42 binding protein kinase alpha)
- HSD17B8 (hydroxysteroid 17-beta dehydrogenase 8)
- PTGER3 (prostaglandin E receptor 3)
- CCNT2 (cyclin T2)
- MED16 (mediator complex subunit 16)
- GLS2 (glutaminase 2)
- ZNF222 (zinc finger protein 222)
- SLC16A6 (solute carrier family 16 member 6)
- PTCRA (pre T cell antigen receptor alpha)
- RPL7 (ribosomal protein L7)
- RIN3 (Ras and Rab interactor 3)
- MYL4 (myosin light chain 4)
- NPR3 (natriuretic peptide receptor 3)
- TAF6L (TATA-box binding protein associated factor 6 like)
- FYB1 (FYN binding protein 1)
- SUGP1 (SURP and G-patch domain containing 1)
- RGS10 (regulator of G protein signaling 10)
- NPAS1 (neuronal PAS domain protein 1)
- ING4 (inhibitor of growth family member 4)
- PLCG1 (phospholipase C gamma 1)
- TOP3B (DNA topoisomerase III beta)
- LOXL2 (lysyl oxidase like 2)
- AMPH (amphiphysin)
- KANSL3 (KAT8 regulatory NSL complex subunit 3)
- RBMS2 (RNA binding motif single stranded interacting protein 2)
- CNN1 (calponin 1)
- MMP16 (matrix metallopeptidase 16)
- E2F4 (E2F transcription factor 4)
- GLYR1 (glyoxylate reductase 1 homolog)
- ITGB5 (integrin subunit beta 5)
- SLC44A1 (solute carrier family 44 member 1)
- STK3 (serine/threonine kinase 3)
- DPP4 (dipeptidyl peptidase 4)
- NOS1 (nitric oxide synthase 1)
- ACADS (acyl-CoA dehydrogenase short chain)
- PHLDB1 (pleckstrin homology like domain family B member 1)
- RUSC2 (RUN and SH3 domain containing 2)
- LILRB3 (leukocyte immunoglobulin like receptor B3)
- MIIP (migration and invasion inhibitory protein)
- SOD3 (superoxide dismutase 3)
- SMPD1 (sphingomyelin phosphodiesterase 1)
- VIPR2 (vasoactive intestinal peptide receptor 2)
- TLE1 (TLE family member 1, transcriptional corepressor)
- MED18 (mediator complex subunit 18)
- MMRN2 (multimerin 2)
- COPA (coat protein complex I subunit alpha)
- MR1 (major histocompatibility complex, class I-related)
- NNMT (nicotinamide N-methyltransferase)
- LEF1 (lymphoid enhancer binding factor 1)
- CLDN11 (claudin 11)
- AXIN1 (axin 1)
- SPTLC2 (serine palmitoyltransferase long chain base subunit 2)
- CRYL1 (crystallin lambda 1)
- CABIN1 (calcineurin binding protein 1)
- MAPK8IP3 (mitogen-activated protein kinase 8 interacting protein 3)
- SELENOP (selenoprotein P)
- FGFR1 (fibroblast growth factor receptor 1)
- ZNF219 (zinc finger protein 219)
- STAT2 (signal transducer and activator of transcription 2)
- FKBP8 (FKBP prolyl isomerase 8)
- TRIM25 (tripartite motif containing 25)
- NOP14-AS1 (NOP14 antisense RNA 1)
- DDR1-DT (DDR1 divergent transcript)
- UBQLN4 (ubiquilin 4)
- GGA2 (golgi associated, gamma adaptin ear containing, ARF binding protein 2)
- MTA1 (metastasis associated 1)
- GPR137 (G protein-coupled receptor 137)
- RAB6B (RAB6B, member RAS oncogene family)
- PSG9 (pregnancy specific beta-1-glycoprotein 9)
- UBE3B (ubiquitin protein ligase E3B)
- NR4A2 (nuclear receptor subfamily 4 group A member 2)
- NFKBIL1 (NFKB inhibitor like 1)
- AMPD3 (adenosine monophosphate deaminase 3)
- FUZ (fuzzy planar cell polarity protein)
- TLE4 (TLE family member 4, transcriptional corepressor)
- IL32 (interleukin 32)
- GPC3 (glypican 3)
- ATF7IP (activating transcription factor 7 interacting protein)
- RNF41 (ring finger protein 41)

Decreased expression (99):
- AAAS (aladin WD repeat nucleoporin)
- ABCB8 (ATP binding cassette subfamily B member 8)
- ABHD17B (abhydrolase domain containing 17B, depalmitoylase)
- ABHD8 (abhydrolase domain containing 8)
- ANKZF1 (ankyrin repeat and zinc finger peptidyl tRNA hydrolase 1)
- ARMC6 (armadillo repeat containing 6)
- ATP10D (ATPase phospholipid transporting 10D (putative))
- ATP13A2 (ATPase cation transporting 13A2)
- ATP8B2 (ATPase phospholipid transporting 8B2)
- B4GALNT1 (beta-1,4-N-acetyl-galactosaminyltransferase 1)
- C1QTNF1 (C1q and TNF related 1)
- CALCOCO1 (calcium binding and coiled-coil domain 1)
- CCDC68 (coiled-coil domain containing 68)
- CD70 (CD70 molecule)
- CDK3 (cyclin dependent kinase 3)
- CDKN2D (cyclin dependent kinase inhibitor 2D)
- CEMIP2 (cell migration inducing hyaluronidase 2)
- CEP70 (centrosomal protein 70)
- CHD8 (chromodomain helicase DNA binding protein 8)
- CHRNB1 (cholinergic receptor nicotinic beta 1 subunit)
- CLEC10A (C-type lectin domain containing 10A)
- CLEC16A (C-type lectin domain containing 16A)
- CTSK (cathepsin K)
- CYP2R1 (cytochrome P450 family 2 subfamily R member 1)
- DENND1A (DENN domain containing 1A)
- DHX57 (DExH-box helicase 57)
- DIP2A (DIP2 acetate--CoA ligase A)
- DNMBP (dynamin binding protein)
- EML4 (EMAP like 4)
- EN2 (engrailed homeobox 2)
- EPN3 (epsin 3)
- EVPL (envoplakin)
- EXOC3 (exocyst complex component 3)
- FCHSD2 (FCH and double SH3 domains 2)
- FHIP2B (FHF complex subunit HOOK interacting protein 2B)
- FHOD1 (formin homology 2 domain containing 1)
- FSD1 (fibronectin type III and SPRY domain containing 1)
- GAB2 (GRB2 associated binding protein 2)
- GALK1 (galactokinase 1)
- GLCE (glucuronic acid epimerase)
- GPBP1L1 (GC-rich promoter binding protein 1 like 1)
- GRAMD4 (GRAM domain containing 4)
- H2AC17 (H2A clustered histone 17)
- H3C8 (H3 clustered histone 8)
- HERPUD1 (homocysteine inducible ER protein with ubiquitin like domain 1)
- INPP5K (inositol polyphosphate-5-phosphatase K)
- ISL1 (ISL LIM homeobox 1)
- JCAD (junctional cadherin 5 associated)
- KDM5C (lysine demethylase 5C)
- KRT34 (keratin 34)
- KRT6A (keratin 6A)
- LGALS3BP (galectin 3 binding protein)
- LRRC61 (leucine rich repeat containing 61)
- LZTFL1 (leucine zipper transcription factor like 1)
- MANBA (mannosidase beta)
- MB (myoglobin)
- MMP1 (matrix metallopeptidase 1)
- MOXD1 (monooxygenase DBH like 1)
- NCS1 (neuronal calcium sensor 1)
- NDE1 (nudE neurodevelopment protein 1)
- NECAP2 (NECAP endocytosis associated 2)
- NID2 (nidogen 2)
- NINL (ninein like)
- NSMF (NMDA receptor synaptonuclear signaling and neuronal migration factor)
- NXPH4 (neurexophilin 4)
- OTUB2 (OTU deubiquitinase, ubiquitin aldehyde binding 2)
- PIAS3 (protein inhibitor of activated STAT 3)
- PPP1R13B (protein phosphatase 1 regulatory subunit 13B)
- RASA2 (RAS p21 protein activator 2)
- RNF2 (ring finger protein 2)
- RUNX1-IT1 (RUNX1 intronic transcript 1)
- SCAMP5 (secretory carrier membrane protein 5)
- SCN8A (sodium voltage-gated channel alpha subunit 8)
- SERPINI1 (serpin family I member 1)
- SH3GL2 (SH3 domain containing GRB2 like 2, endophilin A1)
- SLC12A7 (solute carrier family 12 member 7)
- SLC1A3 (solute carrier family 1 member 3)
- SMPDL3A (sphingomyelin phosphodiesterase acid like 3A)
- SPRY1 (sprouty RTK signaling antagonist 1)
- TAP1 (transporter 1, ATP binding cassette subfamily B member)
- TEP1 (telomerase associated protein 1)
- TMBIM1 (transmembrane BAX inhibitor motif containing 1)
- TMEM53 (transmembrane protein 53)
- TMEM8B (transmembrane protein 8B)
- TPCN1 (two pore segment channel 1)
- TRAPPC14 (trafficking protein particle complex subunit 14)
- TSPAN12 (tetraspanin 12)
- TUBA3C (tubulin alpha 3c)
- ULBP2 (UL16 binding protein 2)
- VEGFB (vascular endothelial growth factor B)
- VWA1 (von Willebrand factor A domain containing 1)
- ZBTB3 (zinc finger and BTB domain containing 3)
- ZBTB39 (zinc finger and BTB domain containing 39)
- ZNF10 (zinc finger protein 10)
- ZNF204P (zinc finger protein 204, pseudogene)
- ZNF253 (zinc finger protein 253)
- ZNF350 (zinc finger protein 350)
- ZNF767P (zinc finger family member 767, pseudogene)
- ZXDC (ZXD family zinc finger C)

Gene set: Prestwick-675-7381
